Organism: Homo sapiens
Source: Enrichr library RummaGEO DrugPerturbations 2025
Set type: genes differentially expressed after treatment with a drug or compound
Resource: https://rummageo.com/

Up-regulated or higher (1428):
AAGAB, AASDHPPT, ABCB10, ABCB7, ABCE1, ABHD10, ABHD13, ABI2, ABT1, ACADM, ACADSB, ACAP2, ACOT13, ACOT9, ACOX1, ACSL3, ACTL6A, ACTR2, ACTR3, ACVR2A, ADD3, ADH5, ADIPOR2, ADPGK, ADPRHL1,
ADSL, ADSS2, AFG1L, AGA, AGPAT1, AGPAT5, AGTPBP1, AGXT, AHCY, AIDA, AIMP1, AK1, AK2, AKAP7, AKR1B10, ALDH18A1, ALG10B, ALG14, ALG2, ALG5, ALG6, ALG8, ALKBH2, AMACR, AMFR,
ANAPC4, ANGEL2, ANKEF1, ANKRD46, ANP32A, ANP32E, ANXA4, ANXA5, ANXA6, ANXA7, AP3M1, AP3S1, APEX1, API5, APLP2, APOOL, APTX, ARF4, ARFIP1, ARK2N, ARL14EP, ARL3, ARL5B, ARL6IP1, ARL6IP5,
ARL8B, ARLN, ARMC1, ARPC2, ARPC3, ARPC5, ARPC5L, ARV1, AS3MT, ASAH1, ASPH, ATG4C, ATG5, ATIC, ATL2, ATL3, ATP1B3, ATP5F1A, ATP5F1B, ATP5F1C, ATP5F1E, ATP5MJ, ATP5PB, ATP5PD, ATP5PO,
ATP6AP2, ATP6V0E1, ATP6V1A, B2M, B3GALT9, B3GLCT, B3GNT2, B4GALT4, BAG4, BBS4, BCAP29, BCAP31, BCAS4, BCCIP, BCL10, BCL2L13, BDH2, BET1, BIRC2, BIRC5, BLOC1S2, BLOC1S4, BLVRA, BMAL2, BORA,
BRF2, BRIX1, BRMS1L, BST2, BTF3L4, BTG3, BTN3A3, BZW1, C11orf58, C11orf65, C12orf60, C1GALT1, C1GALT1C1, C1QBP, C3orf38, C5orf15, C5orf22, C5orf34, C6orf62, CA14, CAAP1, CACYBP, CALCR, CALR, CALU,
CANX, CAP1, CAPZA1, CAPZA2, CASP3, CASP6, CASP8, CATSPER1, CBR1, CBR4, CBX3, CCDC125, CCDC25, CCDC47, CCNA2, CCNB1, CCNC, CCNDBP1, CCNH, CCNI, CCNY, CCT2, CCT3, CCT4, CCT6A,
CCT8, CCZ1B, CD164, CD59, CD63, CD9, CDC123, CDC23, CDC25C, CDC27, CDC40, CDC50A, CDC73, CDCA4, CDH15, CDK1, CDS2, CEBPZOS, CENPH, CENPW, CEP41, CEP57L1, CEPT1, CERS6, CETN3,
CFAP36, CFDP1, CHAF1B, CHCHD2, CHCHD4, CHCHD6, CHCHD7, CHD1L, CHMP2B, CHRNA5, CHURC1, CIAO1, CIAO2A, CIAPIN1, CIRSR, CISD2, CKAP4, CKS1B, CLCC1, CLDN12, CLNS1A, CLU, CMC2, CMPK1, CMSS1,
CMTM6, CNIH1, CNIH4, CNN3, CNOT8, COA1, COA3, COASY, COG2, COMMD10, COMMD6, COMMD7, COMMD8, COPB1, COPB2, COPS2, COPS4, COPS8, CORO1C, COX15, COX16, COX18, COX4I1, COX6B1, COX7A2L,
COX7B, COXFA4, CPNE3, CPSF2, CPSF3, CPT2, CPVL, CREG1, CRIPT, CRKL, CRTAP, CRYGD, CRYZ, CRYZL1, CSE1L, CSNK2A2, CSTF3, CTDSPL2, CTPS2, CTSV, CTSZ, CUL1, CUTA, CWF19L1, CXADR,
CYB5B, CYCS, CYP2J2, DAD1, DARS1, DBI, DBNL, DCBLD2, DCP2, DCUN1D1, DCUN1D4, DDB2, DDOST, DDRGK1, DDX10, DDX50, DECR1, DEGS1, DEK, DENND10, DERL1, DFFA, DHRS7, DHX57, DIABLO,
DIAPH3, DIMT1, DKK3, DLAT, DLGAP3, DNAAF2, DNAAF4, DNAJB14, DNAJC14, DNAJC19, DNAJC21, DNAJC25, DNAJC3, DNAJC8, DNM1L, DONSON, DPH5, DPH6, DPM1, DRAM2, DRAP1, DRC9, DSCC1, DSG2, DSTN,
DUSP19, DYNC2LI1, EARS2, EBAG9, ECD, EED, EEF1A1, EEF1AKMT2, EEF1G, EFHD1, EFR3A, EI24, EID1, EIF1AX, EIF2A, EIF2AK1, EIF2B3, EIF2S3, EIF3E, EIF3F, EIF3J, EIF3K, EIF3L, EIF3M, EIF4A1,
EIF4E, EIF4E2, EIF4E3, EIF5, EIF5AL1, ELAC1, ELMOD2, ELOVL5, ELOVL6, ELP6, EMB, EMC2, EMC7, ENOPH1, ENPP1, EPHA3, ERBB3, ERGIC2, ERLIN2, ERO1A, ERP44, ESD, EXOC4, EXOSC2, EXOSC3,
EXOSC7, EXT2, EXTL2, F2RL1, FABP5, FAF1, FAH, FAM162A, FAM199X, FAM3C, FAM8A1, FARSB, FASTKD1, FASTKD3, FBXO22, FBXO3, FBXO45, FCF1, FEZ2, FGFR2, FIP1L1, FIRRM, FKBP1B, FKBP3, FPGT,
FRG1, FSTL1, FUCA1, FUNDC2, FUT8, FXR1, FYTTD1, FZD9, G3BP1, G3BP2, GABPA, GALNT1, GALNT11, GALNT15, GANAB, GART, GATB, GCA, GCFC2, GCH1, GCNT1, GCSH, GDE1, GDI2, GDPD1,
GEMIN6, GET1, GFM1, GFM2, GGH, GINM1, GLB1L2, GLMN, GLO1, GLP1R, GLRX3, GLRX5, GLT8D1, GMFB, GMNN, GMPR2, GMPS, GNAI3, GNB4, GNG10, GNPDA2, GOLM2, GOLPH3, GOLT1B, GON7,
GORASP2, GPALPP1, GPATCH2, GPBP1, GPCPD1, GPHRA, GPN1, GPN3, GPR160, GPR180, GPR75-ASB3, GRAPL, GRB2, GRID1, GRPEL1, GRSF1, GSKIP, GSTO1, GTF2E1, GTF2E2, GTF2F2, GTF2H2C_2, GTF2H3, GTF3A, GTF3C3,
GXYLT1, GYG2, H3-3B, HACD2, HACD3, HADHA, HADHB, HAT1, HAUS2, HAUS4, HAUS6, HDAC8, HDGF, HDGFL3, HDIP1, HEXB, HIBCH, HID1, HIGD1A, HMG20A, HMGCL, HMGN1, HMGN4, HMMR, HMOX2,
HNRNPA1, HNRNPC, HPRT1, HS2ST1, HSBP1, HSD17B11, HSD17B12, HSD17B14, HSD17B4, HSDL2, HSF2, HSP90B1, HSPA14, HSPA4, HSPA5, HSPE1, IARS2, IBTK, ICE2, IFIT5, IFNAR2, IFNGR1, IFT38, IFT56, IGBP1,
IGFBP5, IKBIP, IKZF5, ILF2, IMMP1L, IMPA1, IMPACT, IMPDH2, INSIG2, IPO11, IPO8, IQCB1, IST1, ITFG1, ITGB1, ITGB1BP1, ITGB3BP, ITM2B, IVNS1ABP, JAGN1, JAM3, JKAMP, JPT1, KARS1, KATNA1,
KATNBL1, KBTBD8, KCNK6, KCNMB4, KDELR2, KDSR, KIAA2013, KICS2, KIF2A, KLHL12, KLHL23, KLHL7, KPNA1, KPNA2, KPNA3, KYAT3, L2HGDH, LAMA2, LAMTOR4, LAMTOR5, LAP3, LAPTM4A, LAPTM4B, LDAH, LDHA,
LDHD, LDLRAD3, LEPROT, LEPROTL1, LGALSL, LGR4, LIN28B, LIN7C, LLPH, LMAN1, LMAN2, LMAN2L, LMBR1, LMBRD2, LMO7, LPCAT2, LRCH1, LRPPRC, LRR1, LRRC20, LRRC42, LRRC8E, LRTM2, LSM3, LTA4H,
LTAP1, LYN, LYPD6, LYPLA1, LYRM2, LYSMD3, LZIC, LZTS1, M6PR, MACIR, MACO1, MAGED2, MAGOHB, MAGT1, MAIP1, MAK16, MALSU1, MAP1LC3B, MAP2K6, MAPK14, MAPK8, MASTL, MCFD2, MCTS1, MDH1,
MDH2, MED20, MED28, MED31, MESD, METAP1, METAP2, METTL15, METTL18, METTL21A, METTL5, METTL9, MFAP1, MFGE8, MFSD8, MGME1, MGST1, MICOS10, MINDY3, MIOS, MIPEP, MIS18A, MLEC, MLLT11, MMADHC,
MMGT1, MMP12, MMUT, MOB1A, MOB4, MOCS2, MOGAT2, MORC4, MORF4L1, MORF4L2, MPC2, MPHOSPH6, MPZL1, MREG, MRGBP, MRPL1, MRPL13, MRPL15, MRPL19, MRPL3, MRPL30, MRPL33, MRPL39, MRPL40, MRPL42,
MRPL44, MRPL47, MRPL48, MRPL49, MRPL58, MRPS10, MRPS17, MRPS18B, MRPS22, MRPS23, MRPS27, MRPS30, MRPS35, MRS2, MSANTD3-TMEFF1, MSN, MTA3, MTARC1, MTCH2, MTDH, MTERF3, MTF2, MTFMT, MTHFD1, MTIF2,
MTMR6, MTREX, MTX2, MXRA7, MYCBP2, MYDGF, MYL12A, MYL12B, MZT1, NAA15, NAA20, NAA50, NAB1, NAE1, NAMPT, NAP1L1, NAP1L4, NARS2, NAT8, NCAPG, NCBP1, NCK1, NDC1, NDFIP1, NDFIP2,
NDRG3, NDUFA5, NDUFA6, NDUFA9, NDUFAB1, NDUFAF1, NDUFB5, NDUFB6, NDUFV2, NECTIN3, NEIL3, NEK2, NEK6, NFE2L3, NFU1, NGLY1, NIFK, NIPSNAP3A, NMD3, NME7, NMRK1, NMU, NOL10, NOL7, NOMO2,
NPEPPS, NPM1, NPTN, NRAS, NRBF2, NRDC, NSA2, NT5C3A, NTAQ1, NTMT1, NUB1, NUCKS1, NUDCD1, NUDCD2, NUDT18, NUDT19, NUDT2, NUDT5, NUF2, NUP107, NUP133, NUP37, NUP88, NUS1, NXT2,
OARD1, OCIAD1, OCIAD2, OGFOD1, OGN, OLA1, OMA1, ORC3, ORC4, ORC5, ORMDL1, OSER1, OSTC, OSTM1, P4HA1, P4HA2, P4HB, PA2G4, PAAF1, PACC1, PAFAH1B2, PAFAH2, PAICS, PAK1IP1, PALB2,
PAN3, PAQR7, PARK7, PARL, PARP11, PARPBP, PBDC1, PBX2, PCDHB11, PCGF6, PCID2, PCLAF, PCMT1, PCNP, PCP2, PCYOX1, PDCD2L, PDCD6, PDGFRL, PDHB, PDIA3, PDIA6, PDLIM5, PERP, PET117,
PEX11B, PEX19, PEX7, PFDN5, PFN1, PFN2, PGAM4, PGK1, PGM2, PGM3, PGRMC1, PGRMC2, PHTF2, PI4K2B, PIGC, PIGH, PIGK, PIGN, PIGP, PIGU, PIGX, PIGY, PIN4, PINX1, PITRM1,
PJA2, PKM, PLAA, PLEKHA8, PLEKHF2, PLIN4, PLOD1, PLOD2, PLS1, PMPCB, PMS1, PNMA8A, PNO1, PNPT1, PNRC2, POGLUT2, POLE2, POLG2, POLR1B, POLR1D, POLR1F, POLR2B, POLR2D, POLR2G, POLR3K,
POMK, PON2, POT1, POTEE, POTEH, PPA1, PPHLN1, PPIA, PPIB, PPIC, PPIL1, PPL, PPM1A, PPM1B, PPM1G, PPME1, PPP1CB, PPP1CC, PPP1R8, PPP2CA, PPP2R2A, PPP2R5C, PPP3CB, PPP4R4, PPP6C,
PPT1, PPY, PRCP, PRDX3, PRDX4, PRDX5, PRELID2, PRELID3B, PRIM1, PRIMPOL, PRKAG1, PRMT3, PRMT6, PRNP, PROS1, PRPF18, PRPF40A, PRPSAP2, PRRC1, PRRG1, PSEN1, PSMA1, PSMA3, PSMA4, PSMA5,
PSMB1, PSMB4, PSMC2, PSMC6, PSMD1, PSMD10, PSMD13, PSMD4, PSMD6, PSMD7, PSMD9, PSME3, PSME3IP1, PSMG1, PSMG2, PTCD3, PTDSS1, PTER, PTGES3, PTH1R, PTP4A2, PTPN2, PTTG1IP, PUDP, PUS3,
PWP1, PXMP2, PYURF, QARS1, R3HCC1L, RAB10, RAB11A, RAB13, RAB18, RAB1A, RAB23, RAB28, RAB2A, RAB31, RAB8B, RABGAP1L, RABGEF1, RABGGTB, RAD51AP1, RANBP1, RAP1A, RAP1B, RAP1GDS1, RAP2A, RAP2B,
RAP2C, RARS1, RARS2, RASSF2, RBBP4, RBM3, RBM4, RBM7, RBMX, RCAN2, RDH11, RDX, RECQL, REEP2, REEP3, REEP5, RER1, RFC4, RFC5, RFLNB, RFT1, RGS10, RGS9BP, RHEB, RHOA,
RHOBTB3, RHOD, RHOT1, RIMKLB, RIOK2, RIPK2, RLIM, RMDN1, RMI2, RMND1, RNASEL, RNF11, RNF113A, RNF13, RNF135, RNF138, RNF139, RNF170, RNF19A, RNF2, RNFT1, RNGTT, RORA, RPAP3, RPE,
RPF2, RPL10A, RPL13A, RPL15, RPL17-C18orf32, RPL21, RPL23A, RPL26, RPL27A, RPL30, RPL39, RPL4, RPL41, RPL5, RPL7, RPL7A, RPL7L1, RPLP0, RPN1, RPRD1A, RPS10-NUDT3, RPS16, RPS18, RPS19, RPS19BP1,
RPS2, RPS24, RPS27A, RPS3A, RPS4X, RPS6, RPS6KB1, RPS7, RPS9, RPSA, RRBP1, RRM2B, RSL1D1, RSPRY1, RSRC1, RSRC2, RTN3, RWDD1, RWDD3, RYK, SAAL1, SACM1L, SAR1A, SAR1B, SARAF,
SARNP, SCGB1D1, SCO1, SCOC, SCPEP1, SDC4, SDHAF3, SDHB, SDHC, SDHD, SEC11A, SEC22A, SEC23B, SEC61G, SEC62, SEC63, SELENOF, SELENOI, SELENOK, SELENOS, SELENOT, SEPTIN2, SEPTIN7, SERGEF, SERINC1,
SERINC3, SERP1, SETD3, SF3B6, SFR1, SFT2D1, SFT2D2, SFXN1, SGK3, SGPP1, SH3D19, SHOC2, SIAE, SIGMAR1, SINHCAF, SKA2, SKIC8, SKIL, SKP1, SLBP, SLC11A2, SLC16A1, SLC16A10, SLC16A9, SLC18B1,
SLC19A2, SLC25A17, SLC25A2, SLC25A21, SLC25A24, SLC25A26, SLC25A46, SLC25A5, SLC30A5, SLC30A9, SLC35A1, SLC35F2, SLC35F5, SLC36A4, SLC37A3, SLC38A3, SLC39A1, SLC39A10, SLC39A8, SLC39A9, SLC40A1, SLC44A3, SLC4A7, SLC71A1, SLC71A2,
SLC7A8, SLC9D1, SLITRK6, SMAD5, SMARCA1, SMIM19, SMIM30, SMIM7, SMNDC1, SMYD3, SNAPC3, SND1, SNRPA1, SNRPB2, SNRPE, SNRPF, SNX10, SNX2, SNX25, SNX3, SNX4, SNX6, SOAT1, SOCS5, SORD,
SPAG16, SPCS1, SPCS2, SPCS3, SPG21, SPINT2, SPPL2A, SPTLC1, SPTSSA, SPTY2D1, SREK1IP1, SRFBP1, SRP54, SRP72, SRP9, SRPK1, SRPRA, SRPRB, SSB, SSBP1, SSR1, SSR2, SSR3, ST13, STARD3NL,
STOML2, STT3A, STT3B, STX7, SUB1, SUCLA2, SUCLG1, SUCLG2, SUDS3, SUMO1, SUMO2, SURF4, SYAP1, SYCP2, SYPL1, TADA1, TAF7, TAMM41, TARS3, TATDN1, TBC1D15, TBC1D31, TBCA, TBL1XR1, TBL2,
TBPL1, TCEAL4, TCEAL6, TCTN3, TDP2, TERF1, TEX10, TFRC, THAP12, THNSL1, THOC2, TIFA, TIGIT, TIMM21, TIMM8A, TIMM8B, TIMMDC1, TIPIN, TIPRL, TM2D1, TM2D2, TM9SF2, TM9SF3, TMA16, TMA7,
TMBIM6, TMCO1, TMED10, TMED2, TMED3, TMED4, TMED5, TMED7, TMED8, TMEM101, TMEM106B, TMEM123, TMEM135, TMEM144, TMEM14A, TMEM165, TMEM167A, TMEM167B, TMEM168, TMEM170B, TMEM183A, TMEM205, TMEM237, TMEM248, TMEM263,
TMEM35A, TMEM38B, TMEM41B, TMEM47, TMEM50A, TMEM59, TMEM87B, TMEM9, TMEM97, TMEM9B, TMTC3, TMX2, TMX3, TNFAIP8, TOMM20, TOMM22, TOMM7, TOR1AIP2, TOR3A, TPD52L2, TPM4, TPP2, TPT1, TRAM1, TRAPPC13,
TRAPPC2, TRAPPC4, TRIAP1, TRIM32, TRIT1, TRMT10C, TRMT1L, TRPC1, TRPC4, TRPC4AP, TRUB1, TSEN15, TSEN2, TSG101, TSLIG1, TSLIG2, TSNAX, TSPAN13, TSPAN3, TTC1, TTC33, TTC4, TTC5, TUBD1, TUFM,
TVP23B, TWSG1, TXN2, TXNDC12, TXNDC15, TXNDC5, TXNDC9, TYW2, UBAC2, UBC, UBE2A, UBE2D3, UBE2I, UBE2K, UBE2N, UBE2R2, UBE2V1, UBE2W, UBXN1, UBXN4, UCHL5, UFD1, UFL1, UFM1, UGCG,
UGDH, ULBP3, UMAD1, UQCRC2, UROD, USO1, USP12, USP18, USP3, USP33, USP39, USP48, UTP18, UTP4, UTP6, UXS1, UXT, VAMP4, VAPA, VARS1, VCF1, VDAC1, VDAC2, VDAC3, VEZT,
VKORC1L1, VMP1, VOPP1, VPS25, VPS26A, VPS29, VPS33A, VTA1, WDR3, WDR41, WDR46, WDR75, WDR89, WTAP, XPA, XPNPEP3, XPO1, XRCC4, XRCC5, XRCC6, XRN2, YAF2, YEATS4, YIPF5, YTHDF3,
YWHAB, YWHAE, YWHAH, YWHAZ, ZBTB6, ZBTB8A, ZCCHC10, ZCCHC17, ZCRB1, ZDHHC20, ZDHHC4, ZFAND1, ZFAND6, ZMAT2, ZMAT5, ZMPSTE24, ZNF17, ZNF22, ZNF267, ZNF277, ZNF32, ZNF627, ZNF680, ZNF706, ZNG1E,
ZW10, ZWILCH, ZYG11B

Down-regulated or lower (679):
BRD8, SAXO1, CIAO3, PPRC1, SHANK3, ZMIZ2, DHDDS, TOP3B, DGKD, ATN1, DUS1L, DOK3, IRAK3, TRIM56, DLK1, TRMU, ZFHX3, RHBDL1, QTRT1, FAM89B, MEGF11, CCDC120, SPSB3, CLIP3, CEACAM19,
PKMYT1, KLHDC4, STMN3, ZFHX4, SCAF1, ACIN1, INPPL1, RBM5, EBF4, H2BC12, CIC, SRMS, OAS3, NAA60, USP25, ACAP3, PLEC, BSN, PILRB, FAM43A, VPS28, PPFIA3, INF2, NPIPB7, GOLGA2,
MZF1, PPP6R1, WIZ, ZNF646, TRRAP, RNF123, SLC4A3, RNF44, ZNF653, QTGAL, CFAP410, ZNF462, ZNF503, GPR75, PIAS4, BCR, AKAP17A, TNK2, POLD1, TSC2, MOCOS, PI4KA, TSSC4, PPIL2, ATG4D,
SLC25A37, RSPH6A, ZNF609, F8A1, MICALL2, AGAP3, NKD2, ZNF142, FOXK1, DXO, MED12, VAMP1, NPDC1, DVL3, ZNF618, EZH1, IKZF4, GATD1, PRPF8, TECPR1, IL12RB2, MED15, RHOT2, CNOT3, HIGD2A,
KMT2B, MDGA1, ASH1L, ARHGAP33, MT1F, NCOA1, KIF18B, ALAD, MAP2K7, KASH5, KANSL1, MADD, ATXN2, PTGES2, SIRT2, KATNB1, ARFGAP1, SLC22A15, PRMT2IP, NCOA6, HEATR5B, PARP6, LRRC14, POMT2, MBD6,
FBRSL1, FAM110C, PRR22, BTNL9, CYTH2, ZC3H3, TBC1D3B, RNF207, CEP170B, ULK3, ZZEF1, ATAT1, UNKL, PHACTR4, CEMIP, FAM234A, RAVER1, LCOR, TEKTIP1, STAT2, PCF11, FHIP2B, PRSS58, ANKRD35, GRN,
IPO13, CELSR1, DMPK, PLCD3, TUBGCP6, NLE1, HELZ2, PCNT, HAUS5, MICAL3, SARS2, CPSF1, METTL22, RFLNA, MKI67, NR1H2, AOC2, SLC6A4, TJAP1, ASB16, FIZ1, ZNF445, POGZ, GUCY1A2, PAK4,
DGKZ, EPPK1, ZC3H7B, NRG1, CDT1, THOP1, NCKIPSD, SLC26A11, INPP5E, ZSWIM8, PHLPP2, SPATA25, COL27A1, PLXNB1, BRD1, TRIO, HERC2, LMTK1, MAPK8IP3, ATG2B, LTO1, PCNX1, ARHGAP45, AJM1, INTS1,
PLEKHG4B, DAB2IP, QRICH2, MAP3K9, EME2, EHMT2, ADAMTS2, ATG2A, KIFC2, ANKFN1, FAIM2, CLCN7, SUGP2, ARHGEF17, SPIB, PSTPIP1, DLGAP1, ACE, PRELID3A, EGLN2, WDR6, BLTP1, HEXD, KDM5C, PPP1R12B,
LOC107987479, ACOD1, GLI4, GON4L, VPS13D, AP5Z1, MAZ, MAPKBP1, SCX, ADAM8, ZBTB17, KIF7, LMNTD2, IGF2, SIK3, CRTC1, USP19, REC8, TAF8, E2F1, NFRKB, CACNA1H, MGRN1, IL3RA, LZTS2,
FAM229A, IDUA, HGS, TLX2, MLLT1, MIB2, NBPF20, KLK14, NHLRC1, SLC49A3, LOC102724560, SF1, SLC25A28, DYNC1H1, HCFC1, TMEM80, NAB2, RBCK1, GAK, GLI2, RABL6, SLC25A51, STARD9, SUGP1, GRAMD4,
C21orf58, CENPE, KIAA0586, BAG6, PPP1R13B, MAST2, ZSCAN18, DPP3, SPTB, MTA1, TNFRSF21, TFE3, KAT2A, PCNX3, CCDC154, TONSL, AP5B1, CDC42EP1, HSPG2, CBARP, DDX41, DVL2, IVD, USP24, TAF1C,
ANKRD52, IQSEC1, TEPSIN, CSNK1G2, GRIPAP1, MYO9B, KRTAP5-3, GIGYF1, CASKIN2, CENPVL2, SPIRE2, C20orf204, SETD1A, SPPL2B, ZNF598, LZTR1, CRAMP1, ZMYND10, WDR90, MAP3K3, CHRFAM7A, SNAPC4, VPS51, SULT1A2, CPT1B,
MYCBP2, PIGQ, ZNF358, GOLGA6L9, ZNF768, UAP1L1, PPP1R16A, RASGEF1C, DHRS9, MID2, FAAP100, TEP1, FAM193B, FBXW5, ZGLP1, ARID1A, SEC16A, ZNF335, LIME1, ABCA2, MAN2A2, USP54, CLDN15, NBPF14, HUWE1,
MTOR, ZNF236, KPTN, DEPDC5, SYNE2, PIEZO1, REXO1, MKX, REL, RBM38, TMEM198, SRPK3, PPP1R3E, PLK1, FAN1, POLE, TTC28, AKR7L, ATXN7L2, BMP1, ESPL1, EP300, DPEP3, MAPK7, FAM222A,
KRABD3, POLR1A, SIN3B, HPS4, RALGDS, KMT2D, SPOUT1, DENND5A, GPATCH2L, EP400, TNPO2, ARVCF, SFXN5, HCN3, SPNS2, ZNFX1, KANSL3, CHERP, ZNF316, PARP12, NPIPA8, CFAP100, AKAP13, ZNF687, CNTROB,
HOXD4, RTEL1, PKD1, TCEAL8, NISCH, AKT2, BHLHE41, DSCAM, SPG7, FOXD1, TANC2, CCDC92, RAB43, ANAPC2, PRRC2A, CUL7, FOLH1, PACS2, CABIN1, NCKAP5L, ULK1, ZNF865, NSD2, KCND1, CARMIL2,
RECQL4, MAST4, TOLLIP, ZNF275, PLEKHA7, SPNS1, SOS1, HERC1, NDUFV1, PELI3, HDAC6, TRAPPC14, FLNC, GPR108, DENND4B, RIN3, BRICD5, PRR12, GTF2IRD2B, ZNF738, ZNF319, CLUH, ANKRD13D, RPP21, ZYX,
TSPO, CENPVL1, ECSIT, IKBKG, DIDO1, POM121, ZNF106, MTSS2, PLEKHH3, TENM4, CCDC57, AMDHD2, AGAP1, PPP1R12C, ERBB2, SYVN1, ZFP41, NBPF26, DMWD, NEURL4, MEGF9, CDKN1B, CARD10, GATA4, IQGAP3,
EYA2, WDR19, ADM5, DIP2C, PDPK1, NUP214, DDX11, PLXNA1, PPM1F, LRP3, SLC22A23, SMAD7, DLG5, ARHGAP39, ADCY6, ARHGEF4, KSR1, RNF213, ZMIZ1, MLST8, IGHMBP2, MDN1, ANKS3, ZNF75D, CDAN1,
TBCB, PLXNA3, TCOF1, RHBDD3, TMEM271, ZNF414, NLRC5, TEDC2, HPCAL1, ARHGAP27, SEC31B, SBF2, GTF2IRD1, TLN1, STX1A, STK36, OPLAH, GCN1, NPRL2, WDR45, DTNB, POM121C, MAPK11, TAF6L, TELO2,
ANO8, PHKG2, SELENOO, ZNF512B, NPRL3, PPIP5K1, OSBPL7, SHFL, WHR1, PTPRF, GGA1, RAPGEF1, TRIM41, PAQR6, PRRC2B, OVGP1, SIPA1L3, BRPF3, ASTN1, BRAT1, INTS11, ASAP1, ZNF574, CD70, RERE,
ADGRV1, EPG5, SMG1, AAK1, BRINP3, PCBD2, PCLO, ZNF276, CD209, CFAP44, AP3D1, PTRHD1, ZBTB3, BCAR1, FLYWCH1, CDHR1, TROAP, ZNF428, KMT2A, MAP3K11, ACADVL, MIGA2, MOV10, ZBTB40, KHSRP,
PROC, UTF1, PPAN-P2RY11, MUS81, ATXN7, FBXL18, ZMYM3, ZNF70, CEP295, AKAP9, NF1, DLGAP4, AXIN1, PTPRS, PARP3, LRCH4, HECTD4, CTU1, NCBP3, CHRNA10, ABTB2, NPEPL1, JMJD8, STRN4, DDX43,
CLCN6, CLIC6, PCBP3, RUBCN, PML, SUN2, SYMPK, ELOF1, TNRC6C, DCAF15, HPS1, FAM193A, RANBP10, ADAMTS13, MIDEAS, CAMTA2, PIDD1, ZGPAT, HDAC10, KCNAB3, CYP2D7, PPP1R37, BPTF, GBA2, NOTCH1,
PSMB8, ASPSCR1, SLC7A8, RBM42, ZNF329, DNTT, TERT, FASTK, BICRA, REPS2, ATG4B, GRM8, NDOR1, CITED1, SSH1, CTIF, UBR4, POU6F1, UCKL1, CIZ1, SBNO2, SPATS2, SZT2, TYK2, FRMD4B,
HSF1, DENND3, RFX1, OR5AS1, RAPGEF2, SRRM2, ADAMTS15, UBE2O, IQCE, CREBBP, RBM33, MAP1S, ZXDC, HIPK2, FBF1, ATG16L2, LRCH3, MRNIP, SOX2, MAMDC4, HSPBP1, DPP7, MAU2, ITGB1BP2, ZER1,
HDAC7, MAPK8IP2, CCDC93, PILRA

Set: GSE242290 1 V 0 GLUTATHIONE HUMAN
Study: GSE242290
